DHPS
Homo sapiens, Harmonizome dataset LINCS L1000 CMAP CRISPR Knockout Consensus Signatures

deoxyhypusine synthase. This gene encodes a protein that is required for the formation of hypusine, a unique amino acid formed by the posttranslational modification of only one protein, eukaryotic translation initiation factor 5A. The encoded protein catalyzes the first step in hypusine formation by transferring the butylamine moiety of spermidine to a specific lysine residue of the eukaryotic translation initiation factor 5A precursor, forming an intermediate deoxyhypusine residue. Alternatively spliced transcript variants encoding multiple isoforms have been observed for this gene. [provided by RefSeq, May 2011] (NCBI Entrez Gene Database, 1725)

Link: https://ncbi.nlm.nih.gov/gene/1725
Set type: gene perturbation
Association: gene-gene associations by differential expression of gene A following perturbation of gene B
Measurement: gene expression by L1000 assay

Increased expression (249):
CHAC1, HSPA1A, IFI27, ADIRF, CXCL13, LSM5, ANXA1, CXCL8, S100P, KRT14, ASS1, FABP5, HSPA2, COG7, TIMM22, CYP1B1, SLC30A1, DNAJB9, S100A10, KRT17, SCGB2A2, PTGER4, ASNS, STC2, AGTR1,
BAMBI, FABP4, DUSP5, H2BC5, DAXX, ARL4A, BIRC3, MXI1, CITED2, SCGB1D2, MAP1LC3B, LXN, CRYAB, MT1F, H2AC6, ACTA2, CCNG2, MT1X, DNAJC12, CA2, VCAM1, KRT19, FKBP11, ISG20, PDCD10,
PTP4A1, IER5, RGCC, CDKN1A, PTEN, DDIT3, TXLNA, TGIF1, CLEC3B, PFDN4, SMPDL3A, RUNX3, MT1G, MT1E, SNAP25, TOB1, TCN1, SYT1, ATP6V1C1, LPAR1, MT1M, UBE2B, THBS1, LSM8, HTATIP2,
RND3, GALNT3, ARMCX6, FIS1, CLCA4, SAT1, PPP1R16B, PERP, CD69, RGS2, LITAF, CST7, CFD, G0S2, AKR1C3, TXN, DAAM2, ATF3, IFT25, MITF, CKS2, DEFB1, TUBB2A, CALB1, MYO1B,
RHOF, TIPARP, BUD31, IFNGR1, MARCKS, RAB9A, ACOT7, GTF2B, TM4SF1, PIP4K2C, HMOX1, CLU, RTN2, NPY1R, NEU1, UGCG, CNOT4, STATH, CASP7, BTG3, INHBB, ANXA2P2, CEBPB, OGFRL1, PLK2,
SGPP1, PLAU, RALA, GRAMD2B, HMGCS2, SLC6A14, GBA1LP, GPR137B, BTF3P11, CEACAM1, COL15A1, SGK1, ZEB2, SCGB2A1, GALC, SLC38A2, CYBA, CAST, STK17A, TAP1, PTGDS, SOX9, SWAP70, CTH, SRGN,
C1S, MXRA7, ARHGAP29, HBD, COQ10B, DAB2, BASP1, IL17RB, PSMC2, HSD17B2, CXCL12, RAB32, PBLD, RBM47, ASPA, OCRL, SKAP2, RRAGC, HSPB8, UPP1, C14orf132, ANXA2, KLHL24, TPD52L1, RCAN1,
SERPINB2, SPINK1, RPS27L, PIR, GZMA, RELB, STMN2, NMD3, PLPPR4, ARAP2, CXCL1, MICB, SNAI2, NPIPB3, AKAP9, ADAMTS5, TRIM29, TFF3, GRB7, RBM34, GLA, PSAT1, SLC31A2, CKS1B, DCLRE1C,
IL6, SHOC2, MSMB, BPGM, GDF15, BCL2L1, H2BC9, PRR4, GADD45A, FEM1C, P2RY14, TAC1, TNFSF10, ZNF267, SLC26A3, DKK1, CLDN8, CTSW, CMAHP, SMURF2, NAMPT, AKR1B1, GLRX, RALGPS2, GABRP,
AVPI1, BSDC1, SAR1B, SUPV3L1, EIF5, CD248, NPAS2, CCNA1, NRBF2, CPA3, TSPO, H1-2, AQP3, RIPK2, SEPTIN11, CXCL6, HIGD1A, LAMTOR3, MT1H, PAPSS2, IMPA1, GCNT3, KRT7, CXCL2

Decreased expression (249):
RPS4Y1, SSBP2, MEIS2, COPS7A, HS2ST1, SLIT2, SPARC, SCNN1A, CNPY3, FUS, PLBD1, METRN, PBX3, NUCKS1, LAPTM5, GNAS, DAPK1, SORL1, SCD5, JPT2, BST2, HNRNPA3, MYO5C, DPYSL3, TAF15,
LMNB2, NUDT9, RETREG1, TLN1, MGP, MYH10, SIRT3, ANXA6, BMP4, MOXD1, ARID4A, RAPSN, RERE, BCL2, RAD23B, IMPA2, IPO9, PMM2, IDH2, MLEC, FBP1, LMO3, KLHDC3, COL9A2, ANP32A,
FBXO11, ARHGDIB, SFTPD, AURKB, DENND2B, IFRD2, SMARCA1, GANAB, COL18A1, MEF2C, ZHX2, DIRAS3, CFI, LMNB1, DHFR, USP13, DNTT, SFTPB, PTBP1, CD320, BIRC5, TMED9, ALDH3A2, TIA1, SRC,
NLGN4X, MYBL2, COQ2, CSGALNACT1, COL1A2, BCHE, ADORA2B, NMU, CPVL, RNF130, SFTPA2, SDC1, EPHB2, IFITM3, GPSM2, ESR1, EXPH5, PDLIM3, ZFP36L1, HS3ST3A1, FAM120A, TNFSF4, SFRP1, SRPRA, OPHN1,
U2AF1, SLC35E2B, CTSK, FBN2, LTA4H, SUB1, CDCA3, RNASEH2A, HNRNPA0, ASH2L, KIF18B, LRBA, DACH1, LEF1, KIF20A, NVL, SF3B3, HACD1, PCP4, PRRX1, ALDH2, TRMT5, CCDC47, LSM14B, KLHL23,
BCLAF1, PRPF19, SRSF6, CTSZ, FANCL, CTNNBIP1, EPAS1, CD200, ZNF274, CTPS1, ICMT, AUTS2, RXRA, NUCB1, CBX5, CST3, RFC2, SERBP1, PRMT1, PTMS, COL4A5, CD164, TARDBP, NUP133, ATP1A1,
CYP2B6, SV2A, ASF1B, HAMP, CSK, AKAP1, SOX11, SLC47A1, PLCB3, PSRC1, TMEM45A, PIMREG, APOA1, MTMR11, HNRNPD, KANK2, DDR2, ACOX2, CTSS, NREP, FCN3, CYP26A1, CAPZB, ENC1, PON3,
DNAJA3, NAV2, ISL1, PRKD1, COL4A6, IGFBP2, HDAC6, MAN1A2, NFIC, EPN2, SHB, RBFOX2, CD302, SPAG16, TPM4, PACSIN3, TYRO3, PLK1, LRIG1, DPYD, PER3, FASN, TRPC1, BCKDHA, LAMA4,
SREBF1, RIC8A, CACNA2D2, IFITM1, HEY1, ERP29, NINL, CAND1, CENPF, FOXG1, PCCA, SDC2, PRPF8, NR5A1, SEMA3C, NPM3, C7, RNF167, IL13RA2, HGSNAT, TMSB15A, STAT3, HNRNPUL2, VIPR1, ARRB2,
SRSF5, CKAP4, TNNC1, PAFAH1B1, PDLIM7, DHRS3, SRSF1, TMEM214, NKX2-1, PGC, MACROH2A1, SELENOP, TP53, DCPS, PGGHG, TTC3, APOA2, PBX1, FLRT3, FOSB, SCGB1A1, SLC25A11, HNRNPM, FBXO21
